# CPC019 HA1E 6H-BRD-K37150847-10.0

Organism: Homo sapiens
Source: Enrichr library LINCS L1000 Chem Pert
Set type: genes differentially expressed after treatment with a drug or compound
Resource: https://clue.io/

Up-regulated or higher (44):
- CCNH (cyclin H)
- ARAP2 (ArfGAP with RhoGAP domain, ankyrin repeat and PH domain 2)
- PLP2 (proteolipid protein 2)
- ARHGEF18 (Rho/Rac guanine nucleotide exchange factor 18)
- FOXG1 (forkhead box G1)
- HMG20B (high mobility group 20B)
- DSP (desmoplakin)
- CTDSP2 (CTD small phosphatase 2)
- PDIA3 (protein disulfide isomerase family A member 3)
- CHL1 (cell adhesion molecule L1 like)
- ADCY2 (adenylate cyclase 2)
- C1orf35 (chromosome 1 open reading frame 35)
- CEP135 (centrosomal protein 135)
- BTF3 (basic transcription factor 3)
- HLA-DRA (major histocompatibility complex, class II, DR alpha)
- BIRC3 (baculoviral IAP repeat containing 3)
- COLQ (collagen like tail subunit of asymmetric acetylcholinesterase)
- GYG2 (glycogenin 2)
- CDH17 (cadherin 17)
- CPN2 (carboxypeptidase N subunit 2)
- CHD3 (chromodomain helicase DNA binding protein 3)
- CDC14B (cell division cycle 14B)
- FBXL6 (F-box and leucine rich repeat protein 6)
- NUP153 (nucleoporin 153)
- TMEM230 (transmembrane protein 230)
- ARFRP1 (ARF related protein 1)
- ATP5PO (ATP synthase peripheral stalk subunit OSCP)
- ADCY9 (adenylate cyclase 9)
- ENPP1 (ectonucleotide pyrophosphatase/phosphodiesterase 1)
- APMAP (adipocyte plasma membrane associated protein)
- ELK4 (ETS transcription factor ELK4)
- DLK2 (delta like non-canonical Notch ligand 2)
- DPM3 (dolichyl-phosphate mannosyltransferase subunit 3, regulatory)
- DLEC1 (DLEC1 cilia and flagella associated protein)
- GM2A (ganglioside GM2 activator)
- CCL5 (C-C motif chemokine ligand 5)
- FAM174B (family with sequence similarity 174 member B)
- EHMT1 (euchromatic histone lysine methyltransferase 1)
- ARHGAP28 (Rho GTPase activating protein 28)
- DEXI (Dexi homolog)
- CCHCR1 (coiled-coil alpha-helical rod protein 1)
- OR7C1 (olfactory receptor family 7 subfamily C member 1)
- BNIP3 (BCL2 interacting protein 3)
- TGFB1 (transforming growth factor beta 1)

Down-regulated or lower (43):
ABCC3, AKAP9, AMIGO2, APOF, APOOL, ATXN2L, BCL10, BICD2, C6orf62, CAPNS1, CD55, CPA2, DDX31, DENND5B, DYRK2, EHD1, EPHX2, FOXM1, HMGA2, HUS1, IFRD1, INTS9, IQCH, KAZALD1, KCNJ5,
MAB21L1, MDN1, MFNG, MPP3, NPAS2, PDE4A, PGAM1, RABGAP1, RAD50, RRAGA, RRP1B, SMYD3, ST8SIA3, TAF1A, TAF6, TANC2, UCP3, ZNF783
